Organism: Rattus norvegicus
Source: Enrichr library TG GATES 2020
Set type: genes differentially expressed in rat or human cells and tissues after a compound
Resource: https://toxico.nibiohn.go.jp/english/

Genes (253):
Abcb1a, Abcg5, Abhd15, Ablim3, Acbd6, Acmsd, Acot1, Acot12, Acot2, Acot3, Acot4, Adam22, Adamts7, Adcy10, Adipor2, Adra1d, Aebp2, Aen, Ago1, Aig1, Ak4, Akr7a3, Alas1, Aldh1a1, Angptl4,
Apbb2, Apex1, Apob, Por, Arpp19, Atad2, Atf5, Atxn7l1, Avpr1a, Bbs2, Bub1, C11h21orf91, C2h4orf46, Casp12, Ccdc25, Ccnd1, Ccne2, Cd83, Cdadc1, Cdc45, Cdca5l1, Cdca7, Cdk2, Cdt1, Cebpg,
Chn2, Cited2, Colq, Coq8a, Cpsf2, Cpt1a, Cpt2, Crat, Creb3l3, Crem, CRXOS, Csnk1e, Cyfip2, Cyp17a1, Cyp4a1, Cyp4a3, Cyp7a1, Dact2, Dcaf6, Dclre1b, Def8, Dnaja1, Donson, Dtl, Ech1,
Eci1, Eepd1, Egr1, Ehhadh, Eif2b3, Elovl2, Emilin3, Enc1, Epb41, Epha2, Etv3, FAM177A, Fbxo21, Fitm2, Fn3k, Fntb, Ftsj3, Fxr1, G0s2, Gadd45b, Gclc, Gde1, Gins1, Gldc, Gpd2,
Gramd2b, Grb10, Gtf3c3, Gtpbp4, Gys2, H6pd, Hlcs, Hsdl2, Hspb8, Hsph1, Htatip2, Igdcc4, Il33, Iqcc, Kif20b, Kifc2, Klc1, Klf11, Klf2, Klf4, Klhdc7a, Kpna4, Lactb2, Larp4b, Lgals3,
Lin9, LOC100912305, LOC102546784, LOC102551473, Lpp, Lrp5, Lrrfip1, Lto1, Lysmd2, Maff, Map2k6, Mat2a, MCHM2, Mcm10, Mcm3, Mcm4, Mcm5, Mcm6, Mcrip2, Mdfic, Me1, Mest, Mgll, Mkrn1, Mlycd,
Mt2, Myo5b, Nbn, Nceh1, Ndc1, Nfia, Cbfb, Nim1k, Noc2l, Nr1i3, Nrep, Nsmce3, Nufip1, Nup58, Osgin1, Pald1, Pank1, Paqr7, Parp4, Pcna, Pcp4l1, Pdia5, Pdk4, Pdp2, Pdxp,
Pex11a, Pex19, Pkp2, Pla2g12a, Plekha1, Plin2, Pnrc2, Rpa2, Ppcs, Ppp2r2b, Ppp2r2d, Prim2, Prmt3, Prss32, Psmd12, Psmd14, Ptprd, Ptprf, Ptprn, Rab30, Rab38, Rab40b, Rapgef4, Raph1, Rbm39,
Rbm48, RGD1309310, Rhob, Rhof, Rps6ka5, Rxrg, S100a9, S1pr1, Sc5d, Sds, Sestd1, Sgms1, Sh3bgrl2, Slbp, Slc13a4, Slc16a1, Slc16a6, Slc22a5, Slc24a2, Slc25a12, Slc25a20, Slc25a33, Slc25a42, Slc35e3, Slc6a6,
Slc6a9, Snx10, Src, Stac3, Stk24, Tbl1xr1, Tcea3, Tead1, Tex10, Tgif1, Thnsl1, Timm9, Tlcd4, Tmem120a, Tom1l2, Traf6, Trim47, Ubd, Ugt2b1, Urb2, Usp10, Vnn1, Wee1, Xpnpep2, Yars1,
Zfand2a, Zfp367, Zfp618

Gene list: 9hr simvastatin
